# CPC006 HA1E 24H-artesunate-10.0

Organism: Homo sapiens
Source: Enrichr library LINCS L1000 Chem Pert
Set type: genes differentially expressed after treatment with a drug or compound
Resource: https://clue.io/

Up-regulated or higher (76):
- NR0B1 (nuclear receptor subfamily 0 group B member 1)
- CNPY3 (canopy FGF signaling regulator 3)
- RFC2 (replication factor C subunit 2)
- CFH (complement factor H)
- ANP32A (acidic nuclear phosphoprotein 32 family member A)
- CYP2W1 (cytochrome P450 family 2 subfamily W member 1)
- ERLIN1 (ER lipid raft associated 1)
- CDH3 (cadherin 3)
- DIAPH1 (diaphanous related formin 1)
- ZNHIT3 (zinc finger HIT-type containing 3)
- HSD17B11 (hydroxysteroid 17-beta dehydrogenase 11)
- HDAC6 (histone deacetylase 6)
- INF2 (inverted formin 2)
- ALDOB (aldolase, fructose-bisphosphate B)
- HTR2C (5-hydroxytryptamine receptor 2C)
- GYS1 (glycogen synthase 1)
- FAM13B (family with sequence similarity 13 member B)
- RHO (rhodopsin)
- RRP8 (ribosomal RNA processing 8)
- SNCA (synuclein alpha)
- COPS2 (COP9 signalosome subunit 2)
- APOE (apolipoprotein E)
- ARF6 (ARF GTPase 6)
- STXBP2 (syntaxin binding protein 2)
- UBE2C (ubiquitin conjugating enzyme E2 C)
- DCAF10 (DDB1 and CUL4 associated factor 10)
- DPY19L1 (dpy-19 like C-mannosyltransferase 1)
- ADRA2A (adrenoceptor alpha 2A)
- CEP76 (centrosomal protein 76)
- DRD2 (dopamine receptor D2)
- ZNF79 (zinc finger protein 79)
- ARID5A (AT-rich interaction domain 5A)
- AQP5 (aquaporin 5)
- SLC27A3 (solute carrier family 27 member 3)
- CDHR1 (cadherin related family member 1)
- JUN (Jun proto-oncogene, AP-1 transcription factor subunit)
- DYNC2LI1 (dynein cytoplasmic 2 light intermediate chain 1)
- MAIP1 (matrix AAA peptidase interacting protein 1)
- FBXO9 (F-box protein 9)
- GTPBP1 (GTP binding protein 1)
- CA4 (carbonic anhydrase 4)
- ASRGL1 (asparaginase and isoaspartyl peptidase 1)
- CRTC1 (CREB regulated transcription coactivator 1)
- EDA (ectodysplasin A)
- ATP5PO (ATP synthase peripheral stalk subunit OSCP)
- HSPH1 (heat shock protein family H (Hsp110) member 1)
- CBLL1 (Cbl proto-oncogene like 1)
- GRID2 (glutamate ionotropic receptor delta type subunit 2)
- GREM2 (gremlin 2, DAN family BMP antagonist)
- TRIM13 (tripartite motif containing 13)
- ATP2B1 (ATPase plasma membrane Ca2+ transporting 1)
- SEC22B (SEC22 homolog B, vesicle trafficking protein)
- ADCY2 (adenylate cyclase 2)
- DAPK1 (death associated protein kinase 1)
- ZNF783 (zinc finger protein 783)
- CCL25 (C-C motif chemokine ligand 25)
- HTR3A (5-hydroxytryptamine receptor 3A)
- POU4F2 (POU class 4 homeobox 2)
- ZNHIT2 (zinc finger HIT-type containing 2)
- C2CD5 (C2 calcium dependent domain containing 5)
- ACSF2 (acyl-CoA synthetase family member 2)
- PKP3 (plakophilin 3)
- ADH5 (alcohol dehydrogenase 5 (class III), chi polypeptide)
- CPA4 (carboxypeptidase A4)
- DTL (denticleless E3 ubiquitin protein ligase adapter)
- ZNF787 (zinc finger protein 787)
- ZNHIT6 (zinc finger HIT-type containing 6)
- PTK2B (protein tyrosine kinase 2 beta)
- EPOR (erythropoietin receptor)
- RBM15B (RNA binding motif protein 15B)
- ITGA10 (integrin subunit alpha 10)
- COL8A2 (collagen type VIII alpha 2 chain)
- ALDH3A2 (aldehyde dehydrogenase 3 family member A2)
- IGHM (immunoglobulin heavy constant mu)
- ITGA2B (integrin subunit alpha 2b)
- SYNGR3 (synaptogyrin 3)

Down-regulated or lower (81):
ACAA2 ACOX1 AKT1 AKTIP AMOT ANAPC5 ARHGAP28 ARSD ASB8 ASIC2 ASPH ATXN10 ATXN2L BCL2L1 BTD BUB1 CA12 CASKIN2 CBFA2T2 CDC14B CDK2 CDKN2D CGREF1 CH25H CHL1
CILP CLPX CMKLR1 COL2A1 COLGALT2 COPS7B COPZ1 COPZ2 CREBL2 CRTAP DCAF11 DCK DENR DFFB DKK3 DLGAP1 DLGAP4 DNAJC9 DNPH1 DPY19L2P2 DPYD DSCR4 ENPP1 EPHA3 EPRS1
ERAL1 FDFT1 FLAD1 GADD45B GHR GMNN GRN IGFBP1 IKZF4 JMJD7 KIF14 KNOP1 KRT19P2 MYO10 NAXD NKAPD1 NOTCH1 NR2E3 NUP133 OXCT1 P4HA2 POP4 PPIL2 STAMBP TCP11L1
TSPAN3 XBP1 XK YRDC ZDHHC6 ZNF10
